# MGS1279 Murine heart age30mo v age5mo GSE11291

Organism: Mus musculus
Source: Enrichr library SysMyo Muscle Gene Sets
Set type: genes differentially expressed in disease samples or models against controls
Resource: http://sys-myo.rhcloud.com/

Up-regulated or higher (165):
0610040B10Rik, 1110002E22Rik, 1700025G04Rik, A630072M18Rik, Abca7, Abcb4, Acot1, Acsm5, Adcy4, Adcy6, Akap8l, Aldob, Alpk2, Alpk3, Amy1, Anks1, Apod, Arap3, Arhgef5, Arid1b, Arl3, Atf5, Atp1a2, Bag3, BC034090,
Bik, Bms1, C1qtnf4, Calcoco1, Caskin2, Ccar1, Cdh22, Cds1, Ckap4, Cln6, Cndp2, Comt, Crlf2, Csdc2, Cyp2b10, Dcaf5, Ddit3, Ddx17, Des, Dhx32, Dmpk, Dmwd, Dok7, Dpyd, Eci2,
Eepd1, Efhd2, Efnb1, Eif1, Eif3c, Etfbkmt, Fam217b, Flii, Fxr2, G0s2, Gaa, Gata2, Gclm, Ggnbp1, Gm15417, Gm15972, Golgb1, Gsta3, Gsta4, Gstm4, Hexa, Hs6st1, Htatip2, Ier3, Ifitm1,
Igf2r, Igsf3, Irx1, Kcnk1, Klhl22, Lemd2, Lgals4, Lrrc41, Luc7l3, Mapk4, Mapkapk3, Mapre3, Mat2a, Mef2d, Mical3, Micall1, Mief2, Mlycd, Mn1, Mul1, Mvp, Myh14, Myh7, Myom2, Myot,
Ndufv1, Nrap, Nuak1, Nudt16, Pah, Pam16l, Parp4, Pde8a, Phf1, Phyhip, Pkdcc, Plekho1, Plet1os, Pnpla2, Pom121, Ppm1b, Ppp1r3b, Prkcq, Prune1, Prune2, Pxylp1, Rab11fip5, Rdh13, Ripor1, Scn4b,
Selenbp1, Serpina1b, Sik3, Slc27a1, Slc38a3, Slco3a1, Smarca2, Smarcc2, Speg, Spns2, Spock2, Stbd1, Synpo, Synpo2l, Tacc2, Thsd7a, Tinagl1, Tmbim1, Tmem205, Tmem250, Trim54, Trrap, Ttc12, Ubr2, Uqcc5,
Urgcp, Ush1c, Vat1, Vgll2, Wbp2, Xpot, Zdhhc18, Zfp827, Zhx2, Zkscan3, Zmat3, Zmym5, Zmynd8, Zrsr2-ps1, Zswim8

Study: GSE11291
